Organism: Homo sapiens
Source: Enrichr library RNAseq Automatic GEO Signatures Human
Set type: genes differentially expressed between conditions of a GEO RNA-seq study

Up-regulated or higher (250):
ABHD10, ACAD11, ACAT2, ADA, ADAMTS19, ADCY10, ADM2, AGT, AHSA2P, ALDH2, ANP32A, ANP32B, ANXA1, APBA1, APOA2, ASB2, ASNS, ATAT1, ATP2B2, BCAT1, BCKDK, BORCS8-MEF2B, CAPN5, CASP10, CASP2,
CBS, CCDC24, CD68, CDCA3, CDCA7, CDH1, CDX2, CEACAM7, CHCHD10, CKAP4, CMSS1, COL27A1, CPOX, CPVL, CREB3L1, CRYBG1, CSTA, CTD-2369P2.12, CXCL16, DDX11, DDX39B, DUS2, ECI2, EFEMP1, EIF1AD,
EMC2, ENTREP3, EP400P1, EPHA5, EPHX2, ERG28, FABP1, FABP5, FAH, FAHD2B, FAM156A, FAM86C2P, FDPS, FGF12, FKBP11, FKBP14, FOXA1, FTH1, GABRE, GAL, GALC, GALT, GARS1, GCSH, GM2A,
GMPPA, GNB3, GNG11, GNG4, GOLGA2P5, GPAT3, GPI, GRINA, GSDMB, GSTM2, GTF2IP20, GUF1, GXYLT2, HCAR2, HCAR3, HCN3, HDHD2, HMGA2, HMGCS1, HOMER1, HOXA4, IFI30, IFITM2, ITGAL, ITGB1BP2,
KDELR1, KLHDC7B, KNG1, KRAS, LAMA4, LENG8, LIAS, LOX, LPAR1, LPCAT4, LTB4R, LTB4R2, MAGOHB, MAN1A1, MAPRE2, MARVELD1, ME2, MEOX2, MIX23, MOGAT3, MSI1, MSTO1, MT-ATP6, MT-ATP8, MT-CO1,
MT-CO2, MT-CO3, MTATP6P1, MUC13, MYADM, NBPF8, NLRP7, NOL4L, NPC1L1, NPIPB15, NPIPP1, NR1H3, NR6A1, NRXN3, NSUN5P1, NT5E, NTS, NUCB2, ODC1, OLR1, ORM1, ORM2, OTULINL, OTX1, PABPC1L,
PAG1, PARM1, PCDH20, PCDH7, PCGF2, PCK2, PDIA6, PELP1, PGAP2, PGAP4, PHF12, PHGDH, PIF1, PILRB, PLTP, PNPO, PPP2R5A, PRAME, PRCP, PRDX6, PROSER3, PRR13, PSAT1, PSRC1, PYGL,
QSOX1, RABGGTB, RAP2B, RBP4, RCN1, RCN1P2, RNASET2, RNF128, RP11-419C5.2, RPAP1, RPL11, RTN4IP1, S100A11, SEC61G, SELENOH, SELENON, SELENOW, SEMA4G, SEMA6A, SERPINH1, SERPINI1, SLC16A10, SLC22A3, SLC25A23, SLC26A6,
SLC43A3, SLC50A1, SLC7A11, SLFN11, SNORC, SNRPA, SNRPA1, SNTB1, SOBP, SPTLC3, SPTSSB, SSR3, STAG3L5P, STC2, STEAP2, STK36, STX16, STXBP1, SUSD2, TENT5A, TIGD2, TMEM198B, TMEM214, TMEM52B, TMEM8B,
TSPAN13, TTC31, TXN2, UBA5, UNC119, URI1, USB1, VSNL1, WASH5P, WWC3, YJEFN3, ZBTB45P1, ZNF107, ZNF121, ZNF260, ZNF320, ZNF331, ZNF43, ZNF616, ZNF682, ZNF724, ZNF726, ZNF841, ZNF93, ZNG1C

Down-regulated or lower (250):
TLL1, BCL2L1, ANXA8, HNRNPA1P33, INSR, ABLIM2, MYZAP, PARP4, CCR3, PLEKHA7, HSD17B11, GTF2IP4, RETREG3, RNF19A, PON1, PLEKHO1, GK, ZNF488, COL14A1, IGF1R, NPAS3, PLCXD2, MDN1, SGMS1, OLFML3,
CLTB, AOPEP, EPDR1, CPA2, ZBED6, PLLP, CRIM1, ITPRID2, CROT, SMYD2, COL4A3, TSPAN6, LRRN1, ARHGEF28, PRSS23, GIMAP7, GLRB, TRIO, PINK1, GPR176, RAB32, SYNE2, CLEC16A, DAPK1, MBNL2,
EGFR, RTL6, TANK, VPS13C, LMO4, ASH1L, MACF1, HGSNAT, AC010970.2, DAB1, EEPD1, ARHGAP18, KLHL42, NEB, KLHDC2, PPL, CDK14, ITGAV, IFFO2, ABHD2, ZBTB42, S100A6, MDGA1, INAVA, TXNDC17,
EDN1, ATP13A3, PKHD1, TACC1, FMO1, NCKAP5, DST, PDE5A, PGM2L1, FAM13B, PAK2, PITPNM3, MMP24, PLXNC1, NBPF20, LARP6, SPOCK3, IL1R1, RASGRP1, FYCO1, CCND1, AMBP, AMPH, PDGFD, TRIM23,
P3H2, CTSH, PEX26, SDR42E1, FBXO34, ACSM3, CYTH3, BAIAP2L1, SLC38A11, NIPAL2, PIEZO2, SEMA7A, DOCK4, FST, CNKSR3, MAP4K4, TNFSF11, SP100, FAT3, GLUD1, APP, HAGH, MOB3B, EXOC6B, MYOCD,
PEA15, KIAA1958, ST7, PSD3, NCF2, GPC1, SUSD4, PCSK5, LRRN3, CLTRN, FLNB, PRRX1, DPYSL3, SCN9A, TRAF3, BMP6, TAL1, KIAA0753, TBC1D2B, CABLES1, FBXW11, ERAP1, ARSD, FITM2, PTCHD4,
RPS18P6, CEP350, ELOVL2, CH507-42P11.8, CNST, SAMD4A, MFSD6, UBASH3B, DYSF, ITIH2, SYT12, CTD-2207O23.10, GNA14, CEMIP2, SSH1, PPP1R12B, RAB3IP, CYP3A7, RHOU, BCAS1, ADH1B, IRS2, CD14, DTD2, SPINK1,
SEC14L1, ADRA2C, SDC2, HIF1A, COL4A4, FRY, SIX2, PXDC1, STARD13, SPTBN1, LOXL4, FAXDC2, SUSD1, CDKN2B, BDNF, MET, SLC6A6, ANXA8L1, ABLIM1, SPECC1L, MYO5C, LIPH, SIK2, HNMT, LRRFIP1,
THBS1, CSRP1, MMD, MOSPD1, NPR1, PHLDB2, CCN1, ATG2B, ARHGAP35, CACNG4, CTNND2, GLP2R, RELN, HERC1, PALLD, VIL1, CRLS1, CFAP221, IL13RA1, FILIP1L, AIFM2, BKGD, ZCCHC24, ENAH, LYPD1,
NUDT9, SLC38A2, SETD7, ARHGAP42, HPGD, SAP30L, CYP24A1, ARHGEF12, SH3D19, TGFBI, S100A4, PATJ, TPM1, LAYN, CEP19, ME3, USP32, EFL1, ERICH5, PID1, EIF4E3, DUSP4, NNMT, IL18, ERBB3

Gene list: Landscapes Hepatoma Grown Scaffolds GSE142206 2
Study: GSE142206
